Set: Indomethacin-4.5 mg/kg in Water-Rat-Kidney-3d
Species: Rattus norvegicus
Database: Enrichr library DrugMatrix
Set type: genes differentially expressed in rat or human cells and tissues after a compound
Resource: https://ntp.niehs.nih.gov/drugmatrix/

Up-regulated or higher (331):
Aadat Abcb10 Abhd14b Acaa2 Acadl Acadm Acsm2 Acss2 Acy1 Akr7a3 Akt2 Alas2 Aldh6a1 Alg14 Ammecr1l Anapc2 Anapc5 Ankmy2 Ankrd10 Ankrd13c Ankrd37 Anp32e Apoo Arf4 Arl2bp
Arl8a Arl8b Atp5mc3 Atp6ap2 Atp6v0b Atp6v1a Atrnl1 Bambi Bckdhb Bkgd Bnip3l Bri3 Btbd1 Bzw2 C13h1orf115 C1qbp C1qc C5h1orf210 Calm3 Camta2 Ccni Cd74 Cdc42 Cdc50a Cdk1
Cdk19 Cdk5 Cdo1 Cebpd Cela1 Chd1l Chd7 Chdh Churc1 Cib1 Cipc Cisd1 Clp1 Clta Cltc Cltrn Cmpk1 Coa5 Col5a1 Col6a3 Copa Cops9 Cpped1 Cpsf1 Cs
Cstb Ctbp1 Ctsh Cxxc5 Cyp51 Dao Dcn Dcph1 Ddc Ddx27 Ddx50 Decr1 Dennd5a Depp1 Dnaja2 Dnajc8 Dnpep Dpy19l1 Dusp11 Dusp7 Dync1i2 Echdc2 Efr3a Ei24 Eif5
Eps8 Erlin1 Ermp1 Ethe1 Ezr Farsb Fat1 Fbln5 Fbxo9 Fbxw9 Fcf1 Fgf9 Fgl2 Fmo1 Fndc3a Folr1 G0s2 Galnt11 Gatm Gbe1 Gclm Gk Glul Glyatl2 Golga4
Golga7 Gpx3 Gss Gstp1 Gucy1b2 Hbs1l Hcfc1r1 Hdac6 Herc3 HIAT1 Higd1b Hmgn1 Hnrnpk Hspa8 Hypk Igfbp3 Il33 Immt Itprid2 Ivns1abp Kgd4 Kiaa1191 Kif21a Kif3b Kifap3
Klf9 Lage3 Lamtor2 Larp4b Lhpp LOC100910973 LOC103690178 LOC685548 Lrp2 Lrpap1 Ltbp4 Lypla2 Maged2 Manba Manf Marchf6 Marcks Mat2b Mdh2 Med6 Mfn2 Mgat4b Minpp1 Mllt6 Mob4
Mpc1 Mrpl16 Mrpl32 Mrpl43 Mrps12 Mrps25 Mrps33 Mrps7 Msl1 Mtpn Myadm Nae1 Nap1l4 Nat8f3 Ncbp1 Ndel1 Ndufa5 Ndufb5 Nfe2l2 Ngdn Nit2 Nme1 Nr1h4 Nudt14 Nudt7
Oplah Osgin1 P4hb Pabir1 Pacc1 Papss1 Pcbp1 Pck1 Pde4b Per1 Pfdn1 Phb2 Pigu Plbd2 Plod2 Plpbp Pole4 Polr1c Ppp1cb Ppp1r14a Ppp1r1b Ppp2ca Ppp2r5c Prdx1 Prkd3
Prph Psma4 Psma6 Psmb7 Psmc5 Psmd2 Psmd3 Pxmp4 Pyroxd2 Rab21 Rasl10a Rbm3 Reps1 RGD1561117 RGD1563521 Rhoc Rin2 Rnf114 Rnf19a Rnf5 Rnf7 Rnps1 Rock2 Rpl23 Rpp14
Rps10 Rps20 Rraga Samd9 Samm50 Scp2 Sec11a Selenof Septin4 Serbp1 Serp1 Sft2d1 Skap2 Slc22a1 Slc25a25 Slc25a33 Slc2a5 Slc30a9 Slc35b3 Slc38a2 Slc3a1 Slc40a1 Slc6a8 Slco1a1 Smagp
Snip1 Snw1 Snx2 Snx3 Snx5 Sod1 Spns1 Spred2 Src Stard7 Strada Stt3b Stx4 Sub1 Sulf2 Sult1c2a Syncrip Sypl1 Tacc3 Tagln2 Tarbp2 Tardbp Tatdn2 Tceal8 Timm13
Tmem128 Tmem134 Tmem205 Tmem256 Tomm22 Tpm4 Tpp1 Trappc10 Trappc13 Tsen34 Tspan12 Tspan3 Tubb4b Txnip Tyrobp Uba2 Ube2b Ube2l3 Ube2z Ubl3 Usp5 Vdac2 Vps29 Wbp2 Wdr77
Xylb Ybx3 Zfand6 Zfp36 Zfp36l2 Zfp746

Down-regulated or lower (269):
Acaa1b, Acsl4, Acyp1, Adora3, Agxt2, Aif1, Akr1b1, Anapc11, Anp32a, Anpep, Anxa5, Ap2m1, Apoe, Araf, Ash2l, Aspa, Atp5f1c, Atp5f1d, Atp5mc1, Atp5mc2, Atp5mf, Atp5pb, Atp5po, Atp6v1c1, Baat,
Bach1, Banf1, Bex3, Bmal1, Bola1, Bola3, Bsg, Bud31, C10h5orf15, C18h18orf32, Calb1, Canx, Capn15, Cbs, Cdh1, Ces1c, Chmp6, Cisd3, Clcnka, Clpp, Col18a1, Commd6, Comt, Cope, Cox5a,
Cox7b, Crat, Cryab, Csde1, Csrp1, Ctsd, Cul3, Cwc27, Cxcl12, Cycs, Cyp2e1, Cyp4a8, Dapk1, Dcxr, Defb1, Dnajc3, Dpp4, Dstn, Dusp2, Eci3, Ednrb, Eef1b2, Egf, Ehd1, Eif2s1,
Enpep, Etfb, Faap24, Fahd1, Fahd2a, Fam120a, Fbp1, Fbxl5, Fbxw5, Flna, Fmo3, Fth1, Fundc1, Fxyd2, G6pc1, Gc, Ggh, Ghdc, Glmp, Glod5, Gnb1, Gpm6a, Gsr, Gsta3, Gstt3,
Haao, Hadh, Hao2, Hexa, Hmga2, Hmgb1, Hpn, Hrg, Hsd11b2, Ibsp, Id2, Igfbp5, Inhbe, Irf2bpl, Isyna1, Itgb1, Itm2c, Kansl2, Khk, Klc2, Pnp, Kmt2b, Lamp1, Ldhb, Ldhd,
Macrod1, Mag, Man2c1, Med1, Mif, Mmp14, Mmp2, Mpp1, Mrfap1, Mrpl15, Mrpl18, Mrpl27, Mrpl28, Mrps23, Mrps5, Msmo1, Msrb1, Mtarc2, Myh9, Naxe, Ndrg1, Ndufa3, Ndufb7, Ndufb8, Nedd8,
Nit1, Nlgn2, Nomo1, Nptxr, Nr1h3, Nrep, Ntmt1, Nudt4, Ola1, Os9, Ostf1, Pacsin2, Pah, Paxx, Pbld1, Pcca, Pccb, Pecr, Perp, Pgk1, Pgrmc1, Phpt1, Pi4ka, Pitpnb, Pklr,
Plekhb2, Polr2f, Pop5, Popdc2, Ppfibp1, Ppp4r3a, Prdx2, Prodh2, Prp2, Psat1, Psmb3, Psmc2, Psph, Pts, Rab11a, Rab17, Ran, Rbm10, Rbm8a, Rbp1, Retsat, RGD1561181, Rida, Rnaset2, Rpl10,
Rpl10a, Rpl12, Rpl32, Rpl39, Rps15, Rps17, Rps19, Rps6, Rps8, Rpsa, S100a1, S100a4, Sae1, Sars1, Sat2, Scn4a, Sdhd, Selenop, Serf2, Sert1, Sertad1, Slc16a1, Slc19a1, Slc22a12, Slc22a18,
Slc25a10, Slc25a3, Slc31a2, Slc37a4, Slc4a4, Slc7a12, Smad5, Smpd1, Sparc, Spp1, Spp2, Srsf5, Stk39, Stmn1, Sult1a1, Tacr1, Taldo1, Tff3, Tgoln2, Thnsl2, Thrap3, Timm10, Tmbim6, Tmed2, Tmem14c,
Tmem51, Tpcn1, Trak1, Trim35, Tsc22d1, Tst, Txn1, Uap1l1, Ubqln4, Ugp2, UGT1A6, Umod, Upb1, Uqcrh, Use1, Uso1, Wsb2, Ybx1, Zfp36l1
